Set: Genes Changed In Mouse Microglia During Acute Immune Activation PMID26001565
Species: Homo sapiens
Database: Enrichr library HDSigDB Human 2021
Study: PMID:26001565
Set type: gene signatures collected for Huntington's disease research
Resource: https://www.hdinhd.org/

Genes (1920):
ISG20L2, ARID3A, LNPEP, PAK1, TSPYL6, CD52, BCAS2, IFI30, ZNF691, PLA2G4A, TINF2, PDE4A, SLC12A7, SLC15A2, RORA, HK3, SF3B3, POMP, RGL2, USP14, SLC2A3, LSR, WNK1, SLC45A4, ALKBH3,
CIRBP, PLEKHA2, GNAI3, EIF1AX, ZC3H15, POGK, DUSP7, NCOA5, ZFP3, CCND2, NOC4L, KCNK13, ALAS1, TPR, H2AC20, SUMF1, NPM3, SUCLG1, HHEX, PYCARD, NMRAL1, PPP1CA, SPP1, SEMA4B, H2BC5,
JAM2, UPF1, FCGR2C, LSM10, STAMBPL1, NLRX1, SGK3, MAPRE1, BTG1, RUNX1, PCDHB15, ILDR1, MRTO4, TMED10, STK4, SNRPD1, SLC35B3, PIM3, TUBB, SH3PXD2B, ZDHHC14, CAMK2D, FRAT1, WWP1, PRR18,
GTPBP4, ALDH3A2, IRF5, RALB, OSTM1, CEACAM21, MAPK14, TMEM144, NEK7, H6PD, ACSS1, ANXA7, EBF3, PNPLA8, CEP68, NOAZFP, KIF2A, CLEC4A, DHDH, BYSL, CDKN1B, RBL1, ATG16L1, TRAPPC2L, IKZF1,
JAK3, KCNRG, TSSC4, IGF2BP3, PTGS2, MCEE, VKORC1L1, NUDT16L1, CALM2, SLC38A2, CYB5A, DCUN1D4, NUPR1, CPEB2, SPIRE1, MAF, CASK, BMPR1A, DPM1, TMEM100, CASP5, PLCL2, KIF21B, CRK, COMP,
NCF1, DDB2, PTPN12, ARHGEF18, DCTN4, GALNT6, ADORA3, HOMEZ, MAGEE1, GTF2I, ARHGAP4, DDX19B, NIN, TSC22D3, SLC2A5, OXR1, ADHFE1, LYSMD1, PIGA, KLF10, PTPRA, CAMK1, IRF9, ERGIC2, SAMTOR,
RNF14, GINS3, IFRD1, F8A2, PRR14, RPL4, FBXO45, B4GALT4, CD74, UBTD1, PANK2, PGM2, RWDD4, AKAP12, LRRC8D, CRYBA1, MARCKSL1, PFKFB4, DDX51, MT1X, LAMP1, ACVR1, SLAMF8, IL4I1, TFRC,
OSGEP, RANBP2, CHMP1B, ABTB1, IRF1, PHF6, SAR1A, ITGA5, HPGD, ASB13, TGM2, KIF9, POM121B, VCAM1, RRS1, DGKA, KCTD4, MID1IP1, BCL10, ABR, GNA13, ATP2C1, IPPK, CARF, PRKRA,
STARD8, KLF7, MYOM1, BMF, RAB18, UBP1, MYD88, SPATA2, PRPF38A, CHST8, BAG5, ZNF99, THRSP, STAT1, TUBB2B, SLC11A2, DOLPP1, LY86, NOL10, NOTCH4, CSK, CCNI, COASY, NDUFB8, PIK3R4,
ANP32A, IDH1, SEMA6B, USP9Y, ARL6IP1, PNPO, RRN3, OSM, MRPS31, TUBA1B, PIP4P2, NSUN4, SALL2, SH3GLB1, STK38, RACK1, PARVG, PNKP, MAZ, OMA1, RNF10, CCL2, IFIH1, HIP1, SH2D3C,
PTPRJ, YKT6, TTC13, PNPLA1, GNG2, REEP5, RBM18, CUTC, IDH3B, DUSP16, TMEM50B, NAGK, CDC42SE1, SCAMP2, MAGOH, LAT2, ZEB2, SREBF1, ARHGAP25, RPAP2, RNF167, HS3ST3B1, SNX10, TRAPPC1, ICAM1,
ARHGAP9, TERF1, SNCAIP, SELENOH, H2BC7, MLXIP, FRS3, NRP2, RHOBTB2, PPP1R15B, PRR13, LPXN, PLK3, CASP2, FYCO1, GANC, TWF2, CUL1, TKT, ETF1, TRIM8, TNFSF13B, OAS1, EBNA1BP2, SPAG9,
MORC3, HMG20A, SELENOP, SLC2A9, TRIM68, CCL3, SEC11C, ZFP69, MRPL50, USP15, CST7, RIPK1, PGS1, TXNRD1, VRK3, LFNG, UBE2Z, RIOK3, NPTN, CD300LD, VANGL2, GABARAPL1, P2RX7, PTPN2, ST3GAL6,
HINT2, RHOB, H2BC4, KIAA1755, ADI1, SLC3A2, VPS54, FTSJ3, SERPINF1, ZNF208, TMEM177, NDFIP1, IL6ST, MRPL36, TCF7L2, USPL1, CXCL1, BBX, CALM3, EIF3G, CX3CR1, AEBP2, AP1B1, MAN2B2, AQP7,
MANEA, ASNS, SAMSN1, PLEK, STARD3, KCTD12, ECHS1, RAP1B, CTSO, HEATR5A, TP53RK, RSAD2, SUSD6, EPOP, PROSER3, ZFP36, B3GNT3, RAP1BL, SNAP23, PRDM4, IPO7, FBXO28, MAP1LC3B, IL6, HAGHL,
ATP5MF, GGNBP2, FGD4, ZNF593, CCNDBP1, IRF2, TP53BP2, MADD, USP33, INPPL1, SIRT7, SOD1, ZNF729, COLGALT1, MALT1, SPARC, TMEM143, FKBP3, KIAA2013, ARL5A, ULK1, CTSF, ACADS, NFKBIA, RO60,
PTPRO, ANKH, IDH2, SLC16A6, ARRB1, SERTAD2, PTP4A2, PJA2, ELOVL5, CD14, RPL30, KMT5C, PIP4K2A, RELA, GADD45G, GOLPH3, ATF5, MCFD2, FARSB, PNO1, EPHA1, GPR35, KTI12, ETFB, MAP1LC3B2,
CSF2RB, ING5, MAN1C1, ROCK2, FLOT1, NFKBIE, CTSD, SH3KBP1, VTI1B, MBNL2, SNX5, NFKB1, FTH1, SLC25A45, ALDH3B2, SLFN12, CASC3, SYNCRIP, ZC3H12A, GAL3ST4, SEC14L1, IFITM2, CD48, OASL2P, CD244,
GNA15, UAP1L1, YARS2, SNRK, NUP153, CCDC50, APPL2, HPS6, SNCA, BATF, APAF1, CTNNBIP1, SMC1A, F3, HSP90AA1, CLGN, TMEM154, RGS19, RNF40, MERTK, ASB2, SFI1, DOK1, TLR4, HMGB1,
HSDL1, OSBPL8, PAIP2, HACL2, MTMR11, ZNF710, F8A1, KLHL22, PKN1, NCF4, DNMT1, CSNK1D, SOCS4, FADS1, MAP3K8, EYA4, KIF1B, CCL4, RBM12, FCER1G, ARHGAP12, RBMS1, MYLK2, DDX54, TRAPPC2,
NIPBL, PDE3B, HSPD1, UCK1, CXCL3, PLEKHM1, CKAP4, TBC1D8, ZBTB33, SETD3, ANKRD10, CNOT6L, DEPDC7, ZNF493, WDR77, CTDSP2, RRAGA, LMTK1, ALDH3B1, NUAK1, ITPK1, SESN1, PRELID3B, MYBBP1A, HERPUD1,
EEF1G, GLI1, LASP1, APBB1IP, FMNL3, ACOT7, CCND1, SLC7A6OS, PACSIN2, SDAD1, MAN1A2, AP1G1, NR1D2, CSF1, KBTBD8, E2F3, NCF1C, EIF6, CMTM8, IKBKG, AKTIP, CLTA, AQP7P3, SKIL, RNPC3,
PCCB, UBR5, DDHD1, PRKCA, ZNF324, ZNRF1, GDF9, ASPH, MTSS1, AQP7B, SNX8, RPS15A, ZNF263, RBPJ, ERMAP, H2AC7, VAPA, PNRC2, LRG1, PTEN, PARL, DEDD, CCT3, CLNS1A, KLHL9,
TBC1D19, BICD2, LYSMD3, LYL1, UNK, MAN2A2, TOP1, TCEAL1, FBXO33, CXXC5, RMP64, LAIR1, LSM2, NUDT9, LRRC3, BIRC3, RABGEF1, VLDLR, DPH3, ARL11, IWS1, GTF2H1, CDC42EP3, GNB1, KLHL6,
TIMM8A, HSP90AB3P, NGRN, RAPGEF1, NFYB, OR5V1, ABCB4, ZNF91, KCTD10, CCL5, GPBP1, ENSA, PIGK, LMNB1, ELL2, H2BC10, MS4A6E, B4GALT5, CD300A, LGALS8, GCLC, CISH, ZBTB38, CRYBA4, SLC39A6,
PEX26, BMP2K, UTP4, UNC50, RBBP6, CHST7, NAGLU, DDIT4, OLFML3, SLFN12L, FAM91A1, TNFRSF21, TMEM50A, ZNF608, RPL39, NDFIP2, CCL18, TNF, NUP160, TUBA3C, SPCS3, TBXAS1, SP3, KCNAB3, DDX39A,
UBE2I, WDR46, USP16, AFAP1L1, CLK1, CASP4, MRPL17, ADAMTS4, CCDC86, DEK, RREB1, ZEB1, PSAT1, CEP43, ACADM, AKR1E2, SLAMF1, ITM2B, MAN1A1, NEK3, SLC8A1, NRP1, SLCO2B1, SLC12A2, GRN,
CLDN12, MBD2, DNAJC11, ACOX3, CCNL1, ATP5ME, BIN1, IDS, PHKB, SEMA4D, STAT5A, FBXL12, TLR6, NME1-NME2, HDC, PBX2, ID2, DNAJB9, FBXO34, RBBP7, DPYSL2, TRIM21, SGPP1, TNFRSF1A, CCT6A,
GALNT12, NONO, ARID4A, DCTN5, HACD3, DYNC1I2, SLC7A15P, RPL17, GPATCH4, MARCKS, EGR1, NLRP3, DDX21, SMAD1, ELAVL4, INSIG1, ACTR8, CLIC4, F8A3, PITPNB, CD33, TREM2, PPME1, UNC13B, UBE2F,
HSP90AA4P, SLC46A3, CD180, TRAF6, ADAMTS16, PPM1G, TUT1, SLC25A25, BTBD3, TCP1, MTRF1, KLF4, CTSZ, MAPKAP1, NFE2L1, SLC41A3, DNAJC7, NUDT4, LDB1, C8orf44-SGK3, CCNG1, SEMA4G, PCYOX1, TMEM60, VPS33A,
TUBB6, MMP13, RNF24, RUBCNL, PLAU, HSD17B7, ARL8A, CTSV, STX7, UBE2D3, GUF1, ATP8A1, H1-2, ST8SIA4, RAB6B, ARHGAP17, EI24, ABCC10, TIPE2, UBE4B, YIPF1, PCMTD2, TRAM2, GEM, TRAPPC4,
CFL1, WDR26, RASSF1, DONSON, PDE4B, RAD50, ATP1A1, CCL4L1, GPR155, MCL1, CCDC28B, CDC26, SNTA1, LAIR2, ARL1, NOL12, PYGO2, ERLIN2, SNAP29, YY1, TCOF1, SPART, TRIM23, FRMD4B, PECR,
H2AC8, SLC2A14, PPFIBP2, TP53INP1, RRAGC, SLC35F5, TEF, BRPF1, CXCL16, DENR, SLC49A4, ZNF324B, CHD4, ZNF655, POGLUT3, BCL6, ADCY7, SCAMP4, ZNF880, IRF6, FCGR3B, CEBPB, TRIM33, CALCOCO1, WIPF1,
PIK3C3, TIRAP, NUP62, FOXJ2, DPH3P1, CCDC59, GBP1, IMP4, HEXA, NSD1, TNIP2, HIGD2B, CEP170, TSLIG1, RPL22L1, GARNL3, FAHD1, TAF10, ELK3, TMED4, PRUNE1, FCGR3A, RGS10, MED12, PABPC3,
MAN2B1, TRUB2, CYP27A1, PPARD, DST, SLC1A3, ARL5B, ORMDL2, POLI, GBP2, PHF23, NEK4, RP9, H2BC21, IVNS1ABP, FCGR2A, PIK3CG, HIGD2A, NAT2, GDPD3, VAMP1, APOBEC3F, TMEM65, KNG1, FOXN3,
KCTD6, FNIP1, EFEMP2, DIS3, ABCD2, AFTPH, RAB35, TBC1D14, DNTTIP2, SLC7A8, SQOR, SLC35E1, MACIR, FNBP1, PTBP1, SPACDR, HMGB3, NOL6, LY96, TMOD3, ORAI3, CCNG2, CDKN1A, RPS8, ADH5,
HDAC4, PLAGL2, IPO13, SNX12, MATR3, H2BC11, GLUL, BCL7B, ARHGAP22, ZBTB24, TMEM63A, DDX42, LBH, ZNF467, PIDD1, DDX50, RNF166, CMTM7, STAT2, BCOR, RFK, CHSY1, GPR146, PPM1L, PTS,
TMEM135, PGPEP1, CTTNBP2NL, ING4, LIN7C, ATP5IF1, EBF1, NFATC1, CD84, NRXN3, MYO1C, RENBP, SOD2, PIK3AP1, ITGA6, SNX25, ETV5, EIF5, SAA1, TIA1, PRPS1, NFKB2, DDAH2, LONRF1, RIC1,
FLOT2, PPP3CA, CREM, PDCD10, KHDC4, ZNF449, BZW1, CKB, CXCL2, GTF2H2C_2, PA2G4, NAB1, IL4R, DTX4, SPTLC2, PIWIL2, ZNF212, SLC31A1, ST6GAL1, CTPS1, C4B_2, WDR44, NDUFB9, PSMB9, SPINT1,
NFE2L2, ATG4D, SLC44A2, SSR2, KBTBD7, TMEM119, MYH9, IL16, TPPP, MOCS2, PTPN11, ZNF644, KCND1, ARIH1, HEATR1, CCT5, GCA, HBEGF, ZC3H8, ZBP1, JAM3, TANK, MAFF, POM121C, ARL8B,
THUMPD1, TASOR2, KLHL25, NFKBIB, TRAF5, RNPS1, CCL3L3, TUT7, RAP2C, USP2, ZNF329, CDK6, SORT1, NUMB, TPI1, HLTF, ZNF3, SLC30A4, REXO2, CD164, MFSD11, KLHL2, HADH, TPD52, SRPRA,
RBM26, PRPF19, CDV3, RRN3P2, SCAMP1, TOLLIP, RSL1D1, SNX13, LPIN1, MAT2B, CREB3L2, ABCF1, TSPAN18, MED7, PTGS1, CCND3, SAP30L, P2RY13, TRIT1, SLAMF9, POLR1E, AIF1, RNF181, CDK5RAP3, EGR2,
SETSIP, ICE2, PNRC1, ABHD6, CEACAM20, PAN3, NAP1L1, YWHAG, TIMM23B, ZNF471, ATP6V1D, RFC2, ZFP62, EIF3D, ASAH1, RRP15, OXCT1, SMAD3, NCF2, RAN, TIPARP, RPL3, MIF4GD, CSF1R, FMNL1,
LRRCC1, EID3, PTTG1IP, ANKMY2, CLEC4C, ACVR2B, CTSL, TMBIM1, FASTKD4, ZFYVE21, RALGPS1, USF2, FKBP5, XPA, BCL2L11, GNPDA2, INTS6L, P2RY12, PDYN, CORO1C, APOBEC3D, TIMM10, GTF2H2, TBC1D1, JAK1,
ARNT, ARHGAP5, EEF1E1, SERTAD1, ARL6IP4, PKIG, JMJD6, PTPN6, P2RY6, EPRS1, TGFBI, STARD5, LMNB2, VEZF1, SNTG2, WAS, POLR2G, RNF103, TCF4, F11R, ATAD3A, CFH, TMEM88, RFX1, GBP7,
IL1A, KIF5A, PAK1IP1, CD40, ARRDC3, YME1L1, AFF1, EIF1AY, CEMIP2, NDEL1, PPM1H, POM121, PHOSPHO2, LST1, CCL15, HSBP1, MMD, RRBP1, ABCE1, ZNF780A, TACR2, UROD, DAB2, ACP2, TSPAN3,
EDEM1, PDGFA, CNOT8, GNGT2, AP3D1, SEH1L, RAD52, GNS, SLMAP, GADD45B, FGD2, ACRBP, ADAMTSL4, NOPCHAP1, KLHL27, ETS2, PAF1, RER1, IL1B, SLC25A37, CBR1, ANP32CP, KLHDC2, SAMHD1, KARS1,
ZDHHC9, SFT2D2, BTG2, EED, RRP9, TRAK1, PSMC5, ATF4, PARP1, NDUFA9, NIT2, BCL3, TCERG1, EIF4E, CXCL9, ZNF281, H2BC8, ISLR, PSME3, RAB11FIP5, EBPL, USP9X, CHST1, RNF145, QTRT1,
TLK1, THA1P, USP21, ISOC2, UHRF2, PEG10, WDR1, TNIP1, MSN, GTF2H2C, YWHAH, NBR1, HBP1, ADIPOR1, LIMS2, ZNF597, TIAL1, KCNAB1, LCP2, CD83, DIAPH1, ZMYM3, YPEL3, STK24, TTC19,
SEC16A, SLC35E3, EHD4, SET, DHX15, PLEKHF2, DHRSX, ANKRA2, RAB40C, SLA, LIMS1, GABARAPL3, AGTRAP, TNFAIP2, SEMA6D, ADAM9, RNF5, SRF, NME2P1, SOHLH1, FBXL6, SDHD, HIPK3, MKRN4P, C5AR1,
ASB8, ADD3, IRGM, CRAT, SOCS3, MSRB2, CD300LF, COPZ2, SMARCA2, PLXDC1, THAP3, SEC61G, DIABLO, MAT2A, MAF1, CCDC134, NUDT7, SEC63, CCT8, NRIP1, MPHOSPH10, EVI2A, ST3GAL5, ZNF394, SAA2,
SCARB2, ZNF107, DIP2B, ACTR1B, DPF2, ACOT9, E2F2, PYHIN1, DUSP12, ZBTB35, KLHL5, CHD1, RAB3IL1, LDHA, GNAS, MKRN1, CCL23, MNDA, EIF4A3, GET1, ADRA2A, ARSA, CORO1B, RB1, PHTF2,
NME1, SGSH, BTK, FYB1, ADGRE1, APOBEC3B, SAV1, NMD3, FZD7, IER3, DHX57, NRBF2, RNF135, LRRC45, PLEKHG2, TGM1, RGS2, KLF9, YWHAE, PTPN1, GTF3A, LCP1, ATP5F1C, GNPDA1, MRPS18B,
TPM4, ZMYND11, ANP32D, RPA1, TCIM, AOPEP, RUFY2, PLD4, ZNF398, KLHL24, HP1BP3, MBNL1, COTL1, PNPLA6, MAFB, ERGIC1, AGPAT4, NDUFB5, NFAM1, POU2F1, ARMC10, FKBP7, H2BC6, MTMR12, TMEM175,
ENC1, CYP4V2, NME2, WDR75, CASP8, LZTR1, POLG2, CCR5, VPS13C, CDS1, TBL2, SMG7, EIF2AK2, CD300C, TUBA3D, KLHDC4, NENF, CEPT1, B4GALT1, GCH1, RSPRY1, MRPS7, ADD1, PICALM, SLC2A1,
SAMD4B, NDUFA10, TIMM17A, HPS3, ARHGAP24, SERPINE2, ESD, TIMP2, SLC36A1, HECTD2, FUBP1, CXCL10, BACH1, PAPSS1, CCNL2, TMEM41A, PLSCR1, APOBEC3H, GTF2A2, CAPN3, EIF2B4, RIN2, BNIP3L, SLC25A4, PCMTD1,
PLA1A, PRDM1, ARL4C, UBQLN2, CYREN, STRAP, HSCB, SPHK1, TMEM134, RAB27A, GBP3, TUBE1, PLXDC2, NRARP, ADAM12, MTDH, FLCN, HS3ST3A1, RNF20, HLA-DOB, FBXO30, OSBPL9, TPP2, TOP2B, EID1,
ARHGEF6, TTC5, ZYX, ING2, UBL3, MVP, LYRM2, SLC12A9, CHAC1, NSMCE1, ACTR3, RASSF3, FCGR2B, WDR4, RNF4, WHR1, TMEM59, ASB10, SNN, CD8A, CD86, CDKN2D, DUSP1, ATAD2, SLCO4A1,
TSPAN14, GMCL2, PIK3R1, ZRSR2P1, VPS18, NUCLEOLIN, PLAUR, PSTK, NAT1, TUBGCP5, GBP5, PFKFB3, RPAIN, SLC24A1, RCAN3, DPH2, CSNK1E, B4GALT3, SLC15A3, GNL2, CDC42EP2, TSC22D2, TRAM1, ABCD3, HSPA8,
ARID5A, MYO1F, TBC1D22A, DOCK8, SLC15A4, TCL1B, MT2A, CD79B, ARF6, SLC30A7, ATAD3C, SAP30, EIF5AL1, ANGPTL1, TGFBR1, STK17B, TCIRG1, ARHGAP45, CDKAL1, BECN1, ZPR1, ABCC5, IDUA, IRF8, FARSA,
STARD3NL, GPR18, FBXL14, GALNT7, MAP2K3, SLC25A3, TGFBRAP1, MTUS1, MORF4L2, DNMT3A, SERBP1, CAPG, DCPH1, MAP3K6, TNFAIP8, SF3A1, C4A, CATSPER3, SULT1A1, PMP22, SRGN, SURF6, ATG4C, COQ10B, BIRC6,
CCL4L2, G3BP1, ETS1, PLPPR2, LYPLA1, MYADM, GAK, PCMT1, XBP1, RCAN1, VAMP3, NDUFA13, RMND1, ZNF606, PCDHB5, MIDN, ARIH2, GPR84, ZNF780B, BLNK, MIB2, DTWD1, NDUFS6, CCL7, DNASE2,
OGA, STX2, RP2, BBC3, CNOT7, BMS1, THAP11, TRAT1, TSPAN13, ST3GAL1, CSNK1G3, TMEM185B, MTMR6, PPP4R1, ACAA1, H2AC4, PUM3, MRPL57, ATE1, NADK, TPP1, HSP90AB1, AARS1, CEP63, CFAP97,
ATP6V0A1, CCDC12, PER1, PDIA3, MS4A6A, WDR74, TUBB2A, PAQR7, SIGLEC6, LHFPL2, KIN, GBP4, OGT, MAPK11, PVR, CAT, BCL2, IGF2R, THTPA, ARMCX3, KCTD2, GTF2F1, UGCG, CYBB, DHRS7,
SAA3P, EIF4A1, ZRSR2, CEACAM18, TBC1D9B, MAFK, LTV1, VPS26B, REL, SUSD3, CLEC2D, SLC35H1, DAG1, CETN3, RAB3IP, PABPC1, EIF5A, FLI1, SNAPC1, WSCD1, ATP6V0E1, ERCC5, IRS2, ZNF512, HYI,
SDC4, SEC24D, PPP1R3B, ATP1B3, TOMM7, LRRC8A, SNX2, RDM1, VPS26A, SLC40A1, SLC26A11, BNIP2, TTC33, EXOSC3, BCL2L1, CORO7, SLC7A6, GRIPAP1, IFIT2, TESK2, RAP2A, DNAJA2, BLVRA, B3GNT2, TAF15,
SLC25A40, ZNF354A, AP3M2, NUAK2, TRIM72, GMCL1, WDR5, RTN4IP1, CIZ1, ABCC3, ARHGAP30, TP53INP2, SULT1A2, MCM4, EHBP1L1, SALL1, FANCI, HOMER1, CFAP20, KHDRBS3, TSPYL1, TJP1, SH3BP2, MFNG, CALU,
TEP1, NRAS, PHF13, PIK3R5, HERC2, BCL2A1, SLC37A2, CD63, KCNJ2, TPM1, ZNF354B, ZFP36L1, TIMM23, IFITM3, GADD45A, ZNRF2, NFIC, LRCH1, MEF2C, PRDX6, APOBEC3G, GPC2, TMSB4X, HSD17B4, ATG2B,
NPL, HSPA4, TUBA1A, ETAA1, FRAT2, EEF1B2, REPIN1, KIF2C, RASGRP3, IL1RN, HSD17B8, PHF14, RCBTB2, CD69, BRD8, STK38L, PPM1F, ARPC1B, DHX33, TNNI2, ANGEL2, CPEB4, FNBP1L, LITAF, CPSF3,
IL15RA, CYB5R1, TLR2, CDC123, ZBTB44, ERP29, HSPB3, TARS1, CDK10, PBRM1, HSPA9, OPHN1, USP8, HCK, CCT4, SETD2, NIP7, SMNDC1, GCNT2, RPL9, MEX3C, GUSB, ELP2, WHRN, ARSB,
RTN4RL1, SBNO2, TXNDC15, FBXL20, C4B, CYBRD1, APRT, NIPA1, LARGE1, AAK1, UTP15, LSM4, FAS, HDAC2, MAPK6, NCKAP1L, ADRB2, ZNF600, LRP12, EPB41L2, BRI3, ERRFI1, CASP9, IMPDH2, GATM,
TK2, PSPC1, ARHGDIB, TMEM86A, SS18L1, TMPO, RAB39A, TRIM36, RSRP1, ATXN1, CH25H, GOLM1, CBX6, NOTCH1, LRP1, CFAP74, ST3GAL4, CHCHD7, AS3MT, RPS6KA1, TPTEP2-CSNK1E, BBS9, MYLIP, DOCK11, H1-0,
DDX19A, CD9, MMP14, SCAMP5, MAP2K1, ELP3, NFYA, HSPA5, CYFIP1, MOCS1, DAXX, SNX1, PRPSAP2, ST6GALNAC4, ABCA9, IL17RA, TRIM65, STAT3, PNPLA7, ZNF770, SRP19, MAGI1, MRM3, SULT1A4, PARP14,
TRIP6, ABI3, ANAPC13, AK3, RABGGTB, PSKH1, GPR65, MRPL52, PFN2, ZBTB5, KATNA1, GIMAP6, CCL3L1, SCOC, KLHL17, CA13, MDH1, OGFR, RANBP1, CD274, MTCH1, COMMD8, HECA, ZCWPW1, ANP32B,
VPS26C, IER5, SULT1A3, GPR34, UPK1B, CRACR2B, SRPK3, USF1, GNL3, PLCB2, PAFAH1B3, PTGES3, CAP1, PMVK, USP12, CBFB, TLR7, NUP98, CSF3R, SSBP1, VAV1, SLC7A1, ZNF219, AZIN1, FGFBP3,
TLR12P, TPCN1, SIAH1, COMMD3, TMEM109, KPNA4, RAB3A, SLC60A1, DUSP8, APOA2, CMTM6, IFITM1, ZBED3, RPS6, DPP7, DPP3, ATAD3B, AGPS, TWNK, NOCT, EIF4EBP1, STK40, ZNF652, PPT1, DCUN1D2,
IDH3G, PPP1R11, PRPF3, PYGB, TALDO1, RRM2B, ZFP30, CTSH, LRRC4, DDX41, GRSF1, ELOC, CERT1, UXS1, NCF1B, SPHK2, HSPA2, JMY, PPP4C, RNASE6
